Clofibrate-500 mg/kg in Corn Oil-Rat-Liver-3d
Rattus norvegicus, Enrichr library DrugMatrix

Set type: genes differentially expressed in rat or human cells and tissues after a compound
Resource: https://ntp.niehs.nih.gov/drugmatrix/

Up-regulated or higher (293):
Abcd3, Acaa1b, Acaa2, Acadl, Acadm, Acads, Acadvl, Acat1, Acbd6, Acly, Acox1, Acsl3, Acsl4, Adh1c, Adh4, Adh7, Adhfe1, Adora3, Adtrp, Afg3l2, Aig1, Alas1, Aldh3a2, Apeh, Apoa2,
Aqp7, Atp1b1, Atp5f1a, Atp5f1c, Atp5f1d, Atp5mc3, Atp5mf, Atp5po, Banf1, Bbs2, Bckdhb, Bri3, Bsg, C1qbp, C5h1orf50, Ccng1, Ccs, Cct5, Cd36, Chchd3, Chkb, Chpt1, Cidea, Cisd3, Clpp,
Clu, Cmbl, Coa5, Comtd1, Cops6, Coq3, Coq7, Cox17, Cox18, Cox5a, Cox7b, Cpt1a, Cpt1b, Cpt2, Cr1l, Crat, Crot, Cxcl9, Cyp17a1, Cyp2a2, Cyp2c6, Cyp2e1, Cyp2j3, Cyp3a23-3a1, Cyp51,
Decr1, Degs1, Dhrs7, Dynll2, Ebpl, Eci3, Eef2, Ehhadh, Eif3h, Eif4ebp1, Enc1, Ephx1, Ephx2, Esd, Etfb, Fabp1, Fabp7, Fads1, Fads2, Fam120a, Fbxw5, Fcgrt, Fh, Ftcd, Fth1,
Fuca1, Gars1, Ghdc, Glod5, Gnmt, Grhpr, Grpel1, Gsta3, Gstt3, Gtf2b, Hacd2, Hacl1, Hadh, Hadhb, Herpud1, Hexa, Hmgn1, Hpn, Hsd17b10, Hspa8, Igfbp2, Immt, Inmt, Irak1, Kcna2,
Kgd4, Lactb2, Lamp1, Lamtor1, Lamtor2, Lamtor4, Larp7, Ldha, LOC120102456, LOC364802, LOC679725, Lrpprc, Luc7l2, Lypla1, Mat1a, Mcpt1, Mcrip2, Me1, Mgll, Mgst1, Micos10, Mlycd, Mrpl17, Mrpl30, Mrpl41,
Mrps12, Mrps16, Mrps25, Mrps33, Mrps35, Mrps9, Msrb1, Mtarc1, Mvd, Naxd, Naxe, Ndufa3, Ndufaf8, Ndufb10, Ndufb11, Ndufb5, Ndufb7, Ndufb8, Ndufs2, Ndufs7, Ndufv2, Nipsnap1, Nlgn2, Nme1, Nme2,
Nptxr, Nr0b2, Nr1h3, Nudt7, Nupr1, Odc1, Ola1, Orm1, Park7, Pbld1, Pdk4, Pdlim1, Perp, Pex11a, Pfkfb1, Pgam1, Pgrmc2, Pmvk, Pnpla2, Ppcs, Prdx1, Prelid1, Prodh2, Prph, Psma2,
Psma4, Psma5, Psma6, Psmb2, Psmb3, Psmb4, Psmb7, Psmc1, Psmc2, Psmc4, Psmd11, Psmd13, Psmd2, Psmd3, Psmd6, Psme1, Pts, Pxmp2, Pxmp4, Ran, Rbbp7, Rbis, Rbm8a, Reep6, Retsat,
Rex1bd, Rexo2, RGD1565157, Rnf130, Rpl21, Rpl23, Rpl29, Rpl32, Rpl6, Rps11, Rps15, Rps19, Rps20, Rps3a, Rps6, Rps8, Rxrg, Samm50, Sar1b, Sdc2, Sdhb, Sds, Slc22a7, Slc25a20, Slc25a30,
Slc27a2, Slc39a4, Smad5, Snrpel1, Sod1, Sorbs1, Suclg1, Sult1a1, Sult1e1, Tbca, Tcea3, Tgoln2, Thnsl2, Timm10b, Timm13, Tmbim6, Tmem134, Tmem14c, Tmem150a, Tmt1a, Tnf, Tnfsf12, Tomm22, Tpsb2, Tpt1,
Trap1, Trappc6a, Tuba1b, Ube2l6, Ugdh, UGT1A6, Upb1, Uqcrc2, Uqcrh, Usp18, Vdac2, Vnn1, Vps51, Xylb, Ybx1, Ywhag, Ywhah, Zfp36l2

Down-regulated or lower (307):
Apoa5 HSD3B Tfrc Tst Ctsc C4bpb Tmed9 Fasn Prdx4 Pttg1ip Nedd4 Comt H1f0 Dgat2 Htra1 Pdia3 G3bp2 Dab2ip Gne Canx Fkbp11 Cyp2c11 Fetub Dpys Snw1
Gc Abhd2 Hal Tyrobp Dcxr Gnpnat1 Tsku Maob RT1-Da Slco1a1 Insig2 Lamp2 Pabir1 RGD1565889 Pklr Arap1 Slc2a2 Arf4 Prodh1 Ltbp4 Fgb Ltap1 A2m Reln Hsd17b6
Stt3b Laptm4b Rdh11 Pigr Abca8a Osgin1 Slc6a13 Vtn Nrep Pon1 Gckr Rpl10 Pdia4 Clpx Cd74 Atf3 Atp5mc1 Slco2b1 Dio1 Csad Gcgr Apoc1 Alcam Gclc C18h18orf32
Serpina10 Rnase4 Cycs Cd1d1 Itih3 Akr1c14 Abcc2 Shmt2 Ube2b Lman1 Mif Crem Cyp2f4 Rcl1 Cavin3 Tmem176a Pnp Ddx6 Cfi Ddc Ssr3 Ang Psmb10 Tmem256 Acad8
Spp2 G6pc1 Fmo5 Fcna Csrp1 Stap2 Hspa5 Slc25a25 Marchf6 Dstn Ninj1 Apcs Clp1 Glyatl2 Serpina3c Slc66a2 C4bpa Map2k5 Igfbp3 Gusb Pah Sc5d Serpina3m Nudt4 Cxxc5
Pgk1 Asgr2 Ugp2 Atp6ap2 Dhtkd1 Tmed2 Aadac Snrnp25 Mtch2 Ppa1 Akr1a1 Mrfap1 Ldhal1 Cbs Eif4g2 Serpina3n Aspg Cpn1 Dlc1 Pgap6 Npc2 Ier2 Rpl10a Cdh1 Nt5e
Sult2a1 Stat3 Cpb2 Abcc6 Psme2 Selenow C3 Lcat Hrg Ubl3 Stac3 Dram2 Plg Adss2 Dmgdh Tacr1 Napa Tm4sf4 Pgrmc1 Dpyd Acp2 Plpp3 Srsf5 Pdia5 Ccdc47
Gsta2 Tmed7 Baat Abat Glul Ppp1r3c Gucy1b2 Tsc22d1 Zfp36l1 Cebpa Hp Pnrc1 Cxcl12 Cyp4f6 Cd302 Cmpk1 Pon2 Vegfa Cyp2c22 Asic3 Slc37a4 Oaf Ibsp Selenop Eef1b2
Srd5a1 Nnt Tspan12 Wbp1l Snx5 Pck1 Itih4 Pemt Slc25a10 Ces1c Ca3 Sec22b Notch2 Cp Khk Gbe1 Emc3 Sert1 Ccl6 Klkb1 Serpind1 Gamt Dpp4 Rbp1 Uso1
Sigmar1 Vkorc1 Slc38a3 Mgat4b Txn1 Abcb11 Ssr2 F5 P4hb Nfe2l2 C2 Adipor2 Alb Ugt2b15 Gdi2 Nr1h4 Rab29 Cyp1a2 Diaph1 Sparc Vdac3 Avpr1a F10 G0s2 Puf60
Mpc1 Apoa1 Akr1d1 Slpi Zfand6 Cela1 Gda Rarres2 Tent2 Smim14 Ndufa5 Cth Btg2 Cyb5a C9 Copz1 Cept1 Bmp1 Rpsa Gk Pfdn5 Arhgef19 Fmo1 LOC120101643 Serpina11
Hao2 Tram1 Serp1 Bkgd Cdo1 Cd14 Dus1l Pecr Hmga2 Slc22a1 Sec11a Nlrp6 Cyp3a18 Sec11c Cdc50a Gstm1 Azgp1 Gjb1 Ahcy Apoe Echs1 Msmo1 Il1rap Slc10a1 Rida
Sdf2l1 Tagln2 Selenof Cisd1 Nsdhl Sephs2 Papss2
